Set: trichostatin A-6143
Species: Homo sapiens
Database: Harmonizome dataset CMAP Signatures of Differentially Expressed Genes for Small Molecules
Set type: small molecule perturbation
Association: gene-small molecule associations by differential expression of gene following small molecule perturbation
Measurement: gene expression by microarray

Increased expression (100):
ZNF76 ATP1B1 RGS5 KDELR3 BIN1 ACP6 DUSP4 PLS1 NOX5 PCGF2 LRP6 PALLD TLN2 TPBG LINC00652 VAV2 FAM13A RNASE4 TUBB2A SH3GLB2 SERPINI1 FNBP1L FOXO1 IGSF3 CAP2
CPM KLRG1 KIF5C FEZ1 WLS PFN2 LHX2 BAIAP2 INHBA HOXC5 IQSEC1 ULBP2 MAN1A1 PRKAR2B CYRIA MYH10 DIPK1A TNFRSF10C QPCT SOX4 FOXD1 TNIK POU4F1 ECI2 GLRX
TNFRSF13B VPS9D1 KLK7 SCNN1A C11orf16 CD59 MREG KRT17 MARCKS HTRA1 TBC1D19 SLC1A3 DNAJB5 SNCA CREB3L1 MYO1B IFT27 ANK2 MCAM STAP1 FLOT1 BANK1 DNAI7 ONECUT2 PADI1
ANG ID3 CACNB3 H1-0 MXD4 TSPAN13 NCAM1 TRIM9 LY6G6C ENTPD7 ETV1 APBB2 TPD52L1 DNAJC6 ZER1 FAM215A BMPR2 ARMC9 FADS3 MAMLD1 MPZL1 CXADR TRIM2 CRYGC CASP10

Decreased expression (99):
A1CF, ALKBH4, ANKRD40, APOBEC1, ARHGAP10, ASPSCR1, ATAD2B, BGLAP, BTBD7, C5AR1, CCDC9, CD1C, CD320, COQ6, CTDP1, CTSO, DCAF17, DEAF1, EEF2KMT, ELP6, ENDOG, EXD3, FAM86B1, FCGR1A, FGGY,
FHL3, GDPD3, GMEB1, GNL3LP1, GP6, GPC3, GRAMD1B, H2BC4, HDAC7, HERC3, HERC6, HYAL3, IFI44L, IFIT1, IFIT2, IL12RB1, INHBE, ISG15, ITIH2, JHY, KCTD15, KLF3, LAIR2, LANCL2, LGALS4,
LRFN4, MBNL3, MED22, MICAL3, MLC1, MLST8, MX1, NOD2, NOL6, NOTCH1, NPFFR1, OLR1, OR1G1, P2RY11, PARP12, PARP16, PIGL, PKD1L1-AS1, PRKCZ, PYGB, RAB33A, RABL3, RNF122, RPL23AP32, RTL8A,
SERGEF, SETD1A, SETD6, SIGIRR, SIK1, SLC22A4, SMR3A, SMYD5, SPATA1, STAG3L4, SUV39H1, TBC1D17, TERT, THEM6, TICAM1, TNS2, TUBA3C, TYW2, VCPIP1, ZNF34, ZNF428, ZNF747, ZNF804A, ZNF862
